# Apod KO mouse GSE28643 sample 1266

Organism: Mus musculus
Source: Enrichr library Gene Perturbations from GEO
Set type: genes differentially expressed after knockdown, knockout, mutation or overexpression of the named gene
Resource: http://www.ncbi.nlm.nih.gov/geo/

Up-regulated or higher (254):
1500004A13Rik, 2810449G22Rik, Dcc, Acox3, Acp6, Adam4, Adar, Adarb1, Adcyap1r1, Adra2b, Afm, Agk, Agtpbp1, AI118078, AI503316, Prg3, Akap1, Akt3, Amd1, Ap2b1, Apex2, Aplp2, Apobec2, Appbp2, Arih1,
Asb7, Ate1, Atl2, Atp11c, Atrn, Azin1, B3galt5, Baz1b, Bbs9, Bcl2l15, Btbd3, Ca4, Cabp7, Cacna1e, Cacna1s, Cacnb2, Cacng7, Calb1, Cbln3, Cbx8, Ccng2, Ccnl2, Ccnt2, Cdc7, Ceacam9,
Cga, Chrm1, Ciao1, Clcn6, Clk1, Clk4, Cntfr, Cntn6, Cog6, Ctse, Cul9, Cxcl17, D2Ertd127e, D530037H12Rik, Ddx46, Defb8, Dgcr8, Dleu2, Dlg2, Dlg4, Dlx6os2, Dok4, Dusp11, Dync1li1, Echdc2,
Eepd1, Efna4, Egr4, Eml6, Epdr1, Erv3, Etnk1, Etv5, Evx2, Fam107b, Fbxl3, Fgf6, Fkbp6, Folh1, Fos, Foxe3, Gabra3, Gabra6, Gabrb2, Gabrg2, Gad1, Galnt6, Gas7, Gbgt1, Gdap1,
Gkn2, Gm2223, Gm3579, Gmip, Gnaq, Gpatch2, Gria4, Grik2, Grin2a, Gtf2i, Gtse1, Has1, Hck, Hdac9, Hipk3, Hnrnpl, Hoxa7, Hs6st3, Ids, Ifna1, Igk-V1, Il12rb2, Il6st, Inhbc, Isl2,
Kcnd1, Kcnj3, Kcnj9, Kcnq1, Kif5a, Klf1, Klk1b5, Krt15, Krt72, Lama1, Lce1d, Lcn2, Lcor, Leng8, Lgr5, Lime1, Lipc, Loxl3, Lrig1, Lrp1b, Lrp8, Lrrc46, Ltb4r2, Magix, Map2,
Mapk9, Max, Meltf, Methig1, Mgat3, Mid2, Mpdz, Msx2, Psap, Mtm1, Narf, Nbr1, Ndst3, Nedd4, Nipsnap2, Nkx6-2, Nog, Npr1, Nr1d2, Nr3c1, Nr4a1, Nr4a2, Nsd1, Nsmaf, Ntf3,
Ogt, Opa1, Paip1, Pbld1, Pex5l, Phxr4, Pikfyve, Pip4k2b, Pomt2, Prdm9, Prepl, Prl, Proser1, Prpf39, Prss21, Psca, Ptpn4, Rab5c, Ralgapa1, Rara, Rasgrf2, Rbm6, Retn, Rita1, Rsrp1,
Scd2, Scrt1, Sec24b, Sel1l, Sema6d, Serinc1, Serpini1, Sp5, Shc3, Sirpa, Slc13a1, Slc1a3, Slc25a25, Slc26a7, Slc2a3, Slc44a3, Slc8a2, Slmap, Smtnl1, Socs1, Sp3, Stat2, Stxbp1, Syt1, Taar1,
Tescl, Tfrc, Tgfbr3, Tial1, Tm6sf2, Tmed8, Tmem106b, Tollip, Tom1l2, Top2b, Trhr2, Trim59, Trmt1l, Trps1, Trpv4, Ttc36, Uox, Ushbp1, Usp17lc, Usp24, Vcl, Vpreb1a, Vps39, Wdsub1, Xpnpep2,
Xpo4, Zfp33b, Zfp445, Zfp60

Down-regulated or lower (346):
Septin3, Fhod3, Irx5, Mcat, Elf1, Rnf149, Cnnm1, Cert1, Cirbp, Serpinb1b, Xrn1, Polr3g, N4bp1, Adamtsl4, Atxn2, Comt, LOC100505088, Usp25, Kdm5a, Sdc4, Nrl, Gm11944, Ccl21a, Ifit2, Myt1l,
Hint3, Tiparp, Sidt1, Msi2, Ece1, Ankrd44, Plvap, Ankrd33b, Diaph2, Zfp36, Borcs7, Septin9, Alkbh5, Gtf2f2, Gbe1, H2ac23, Gna13, Med30, 3930401B19Rik, Rasa2, Hlf, Defa15, Pcdhb22, Ikbip, Tcf7l2,
Arid1a, LOC100047957, Scn1a, Hoxb5, Lcmt2, D15Ertd30e, Ngef, Tle1, Kcna5, Dbr1, Malat1, D3Wsu167e, Pcdhb7, Tfap2b, Zwilch, Runx1t1, Jarid2, Mrm2, Crim1, Armc5, Ttc28, Churc1, Wnk1, Zeb2, Rab27b,
Ccl19, Zfp53, Cldn25, G3bp1, Cilk1, Exosc8, Mtrr, Gm7008, Pigx, Wdr12, Gtf2h1, Enpep, Ptpre, Fkbp15, Tmem267, H2-T23, Mrnip, Meis2, Grp, Gnaz, Agap1, Csnk2a1, Retreg1, Kcnj14, Itgam,
Clasp2, Pmaip1, Hcn1, LOC100505062, Klf6, Fxyd7, Ebag9, R3hcc1, Basp1, Pfn1, Cebpb, Gsk3b, Igfbp1, Kcnma1, Ptprb, Lingo1, Agpat1, D6Ertd47e, Pdap1, Gatad2b, Washc4, Pakap, Dph6, Acin1, En1,
Mettl1, Ago2, Dusp18, Atg10, Sash1, Tst, Wnt5a, Pdzrn3, Zfp52, Fam81a, Polr1e, Dcn, Clasp1, Clec2d, Iffo2, Ackr3, Dcaf8l, Cacna2d1, Prpf40a, Sap30, Cd24a, Sst, Rhoj, Tenm3, 1200016E24RIK,
Prr15, Lsm12, H2-Q2, Eif2s3y, Irs2, Haus2, Atp7a, Ptprt, Abracl, Rab32, Wipf1, Hmgb3, Robo1, Gab3, Xlr4c, Chst15, Dhx36, Bmp2k, Rrm2b, BC048403, Spns2, Srek1, Gadd45g, Zfp280d, Klhl1,
Cacng4, D1Ertd75e, Lpxn, Acan, Rasd1, Snapin, Slc25a13, Apod, Dera, Camk1d, Gm2710, Bicc1, Rdh9, Tenm1, Asb5, Ehhadh, Abcc9, Cd163, Ncmap, Tent5c, Klf7, Zfp617, Scara3, Gsx1, Prdm1,
Pth2r, Eps8l1, Cavin2, Gjc1, Cemip2, Nrip1, Gm1976, Lgals3, Gadd45a, Akr1b10, Hoxa5, Egfl6, Ppara, Phactr1, Macroh2a1, Smarca4, Eva1a, Sox4, Zfp423, Pcdhb3, Tcstv2c, Ada, D9Ertd306e, Zfp326, Git2,
Stt3a, Pdgfrb, Nfkbia, Cbll1, Nlrx1, Ogn, Uggt1, Irf2, Taok3, Lncpint, Rhpn2, Mfap1a, Grb14, Ppargc1a, Elovl7, Slc10a6, Cela1, Efcab14, Ggact, Amn, Zbtb7a, D430019H16Rik, Ebf1, Hs3st3a1, Prkg1,
Pde12, Efemp1, Cd274, Tgfb2, Bmpr2, Pcdh8, Cdo1, Gpd2, C1qc, As3mt, Ofd1, Nucb2, Slc38a1, Rnf166, Akap9, Thbs3, Olig2, Fam3c, 2700079J08Rik, 2510002D24Rik, Calcb, Ly96, Cap1, Cald1, Srrm3,
Pawr, Heatr5b, Ebf3, Ndel1, Irgm1, Lmo7, Csnk1e, Bmp6, Cdkn1a, Vgll4, Sumf1, Enpp4, Rbfox3, Cd74, Zfyve16, Zbtb22, Rdh13, Snhg5, Cpox, Ppbp, Zfp959, Gtf2ird2, Irx3, BC001981, Septin10,
Homer2, Polr3e, Ms4a6b, Fpr2, Aire, Trim41, Phykpl, Zfp281, Sec24d, Otub1, Syne1, Zbtb16, Plppr4, Synrg, Neurod6, Zfp395, Zscan12, Nav2, Gas2, Nop58, Skic2, Ccdc86, Cntnap2, Ckap4, Mpp1,
Nrros, Cmtm3, D2Ertd93e, Saxo6, Pus7, Slc4a5, Gfap, Tns1, Pcbd2, Zfp65, Idi1, Cnih4, Wdr83os, Ell2, Aqp1, Nr2c2, Bach1, Crispld1, Terf2ip, Grem2, C8g

Study: GSE28643
